Organism: Homo sapiens
Source: Harmonizome dataset Tahoe Therapeutics Tahoe 100M Perturbation Atlas
Set type: drug perturbation
Association: gene-drug perturbation associations by differential expression of gene following drug perturbation
Measurement: gene expression by RNA-seq

Increased expression (100):
- IGF2 (insulin like growth factor 2)
- PABPC1 (poly(A) binding protein cytoplasmic 1)
- HSP90B1 (heat shock protein 90 beta family member 1)
- AKAP12 (A-kinase anchoring protein 12)
- PLAT (plasminogen activator, tissue type)
- NALF1 (NALCN channel auxiliary factor 1)
- VCL (vinculin)
- DPH6 (diphthamine biosynthesis 6)
- GBE1 (1,4-alpha-glucan branching enzyme 1)
- HSP90AB1 (heat shock protein 90 alpha family class B member 1)
- VMP1 (vacuole membrane protein 1)
- TOP2A (DNA topoisomerase II alpha)
- PCBP2 (poly(rC) binding protein 2)
- VEGFA (vascular endothelial growth factor A)
- TIMP3 (TIMP metallopeptidase inhibitor 3)
- ASH1L (ASH1 like histone lysine methyltransferase)
- ZSWIM6 (zinc finger SWIM-type containing 6)
- B2M (beta-2-microglobulin)
- MCL1 (MCL1 apoptosis regulator, BCL2 family member)
- CADM2 (cell adhesion molecule 2)
- ST6GALNAC3 (ST6 N-acetylgalactosaminide alpha-2,6-sialyltransferase 3)
- HSP90AA1 (heat shock protein 90 alpha family class A member 1)
- KCNIP4 (potassium voltage-gated channel interacting protein 4)
- P4HB (prolyl 4-hydroxylase subunit beta)
- CDH13 (cadherin 13)
- VIM (vimentin)
- RABGAP1L (RAB GTPase activating protein 1 like)
- EEF2 (eukaryotic translation elongation factor 2)
- ASPH (aspartate beta-hydroxylase)
- ASPM (assembly factor for spindle microtubules)
- IGFBP3 (insulin like growth factor binding protein 3)
- DNAJC5 (DnaJ heat shock protein family (Hsp40) member C5)
- NREP (neuronal regeneration related protein)
- FN1 (fibronectin 1)
- NRG1 (neuregulin 1)
- SET (SET nuclear proto-oncogene)
- CENPF (centromere protein F)
- P4HA1 (prolyl 4-hydroxylase subunit alpha 1)
- ZBTB20 (zinc finger and BTB domain containing 20)
- RPS3 (ribosomal protein S3)
- DCAF7 (DDB1 and CUL4 associated factor 7)
- RPS8 (ribosomal protein S8)
- PRKCA (protein kinase C alpha)
- PCDH9 (protocadherin 9)
- EGR1 (early growth response 1)
- TPM3 (tropomyosin 3)
- GPATCH2L (G-patch domain containing 2 like)
- TIMP2 (TIMP metallopeptidase inhibitor 2)
- SEPTIN9 (septin 9)
- MAML2 (mastermind like transcriptional coactivator 2)
- EHBP1 (EH domain binding protein 1)
- ASCC3 (activating signal cointegrator 1 complex subunit 3)
- IGF2BP3 (insulin like growth factor 2 mRNA binding protein 3)
- EIF4G3 (eukaryotic translation initiation factor 4 gamma 3)
- RAD51B (RAD51 paralog B)
- N4BP2L2 (NEDD4 binding protein 2 like 2)
- PTPRM (protein tyrosine phosphatase receptor type M)
- CPED1 (cadherin like and PC-esterase domain containing 1)
- IMMP2L (inner mitochondrial membrane peptidase subunit 2)
- ZNF146 (zinc finger protein 146)
- RPL37A (ribosomal protein L37a)
- SLIT2 (slit guidance ligand 2)
- PPFIBP1 (PPFIB scaffold protein 1)
- POFUT4 (protein O-fucosyltransferase 4)
- CUX1 (cut like homeobox 1)
- ACTG1 (actin gamma 1)
- SMYD3 (SET and MYND domain containing 3)
- TAX1BP1 (Tax1 binding protein 1)
- ZNF207 (zinc finger protein 207)
- PDS5A (PDS5 cohesin associated factor A)
- MBNL1 (muscleblind like splicing regulator 1)
- BPTF (bromodomain PHD finger transcription factor)
- AGAP1 (ArfGAP with GTPase domain, ankyrin repeat and PH domain 1)
- TPR (translocated promoter region, nuclear basket protein)
- KCNMA1 (potassium calcium-activated channel subfamily M alpha 1)
- ENAH (ENAH actin regulator)
- BRD2 (bromodomain containing 2)
- PALM2AKAP2 (PALM2 and AKAP2 fusion)
- ZNF638 (zinc finger protein 638)
- DHRSX (dehydrogenase/reductase X-linked)
- HNRNPC (heterogeneous nuclear ribonucleoprotein C)
- TCERG1 (transcription elongation regulator 1)
- HMGA2 (high mobility group AT-hook 2)
- UNC5C (unc-5 netrin receptor C)
- DIAPH2 (diaphanous related formin 2)
- LIMCH1 (LIM and calponin homology domains 1)
- NAV2 (neuron navigator 2)
- ROBO2 (roundabout guidance receptor 2)
- PHC3 (polyhomeotic homolog 3)
- RFC3 (replication factor C subunit 3)
- MTHFD1L (methylenetetrahydrofolate dehydrogenase (NADP+ dependent) 1 like)
- HM13 (histocompatibility minor 13)
- ATXN1 (ataxin 1)
- EIF3A (eukaryotic translation initiation factor 3 subunit A)
- GMDS (GDP-mannose 4,6-dehydratase)
- CSDE1 (cold shock domain containing E1)
- RPTOR (regulatory associated protein of MTOR complex 1)
- BMPR2 (bone morphogenetic protein receptor type 2)
- PRRC2C (proline rich coiled-coil 2C)
- ARL6IP1 (ARL6 interacting reticulophagy regulator 1)

Decreased expression (100):
- DDX1 (DEAD-box helicase 1)
- LGR5 (leucine rich repeat containing G protein-coupled receptor 5)
- FMN1 (formin 1)
- TPST1 (tyrosylprotein sulfotransferase 1)
- SYT1 (synaptotagmin 1)
- GAPDH (glyceraldehyde-3-phosphate dehydrogenase)
- MEIS2 (Meis homeobox 2)
- TCF7L2 (transcription factor 7 like 2)
- COL3A1 (collagen type III alpha 1 chain)
- TRIB2 (tribbles pseudokinase 2)
- AOPEP (aminopeptidase O (putative))
- COL1A1 (collagen type I alpha 1 chain)
- KLHL13 (kelch like family member 13)
- NPEPPS (aminopeptidase puromycin sensitive)
- HSPA5 (heat shock protein family A (Hsp70) member 5)
- DDX5 (DEAD-box helicase 5)
- NAMPT (nicotinamide phosphoribosyltransferase)
- PDE3A (phosphodiesterase 3A)
- RIGI (RNA sensor RIG-I)
- AHNAK (AHNAK nucleoprotein)
- HIF1A (hypoxia inducible factor 1 subunit alpha)
- FKBP10 (FKBP prolyl isomerase 10)
- RPL19 (ribosomal protein L19)
- OGA (O-GlcNAcase)
- FAM107B (family with sequence similarity 107 member B)
- RBMS3 (RNA binding motif single stranded interacting protein 3)
- WSB1 (WD repeat and SOCS box containing 1)
- YWHAZ (tyrosine 3-monooxygenase/tryptophan 5-monooxygenase activation protein zeta)
- SPAG9 (sperm associated antigen 9)
- ADAMTS9 (ADAM metallopeptidase with thrombospondin type 1 motif 9)
- PDE10A (phosphodiesterase 10A)
- TNFRSF19 (TNF receptor superfamily member 19)
- PLPP1 (phospholipid phosphatase 1)
- SP100 (SP100 nuclear body protein)
- UBE2O (ubiquitin conjugating enzyme E2 O)
- TANC1 (tetratricopeptide repeat, ankyrin repeat and coiled-coil containing 1)
- GRK5 (G protein-coupled receptor kinase 5)
- KDM3A (lysine demethylase 3A)
- RNF213 (ring finger protein 213)
- SIK2 (salt inducible kinase 2)
- CD55 (CD55 molecule (Cromer blood group))
- AKT3 (AKT serine/threonine kinase 3)
- LRFN5 (leucine rich repeat and fibronectin type III domain containing 5)
- ZMYM2 (zinc finger MYM-type containing 2)
- DYNC1LI2 (dynein cytoplasmic 1 light intermediate chain 2)
- NCOA7 (nuclear receptor coactivator 7)
- ELF2 (E74 like ETS transcription factor 2)
- AP3B1 (adaptor related protein complex 3 subunit beta 1)
- FRMD4A (FERM domain containing 4A)
- VGF (VGF nerve growth factor inducible)
- DDX17 (DEAD-box helicase 17)
- TENT5A (terminal nucleotidyltransferase 5A)
- RPS24 (ribosomal protein S24)
- IFI16 (interferon gamma inducible protein 16)
- RASSF8 (Ras association domain family member 8)
- RBM39 (RNA binding motif protein 39)
- CEMIP (cell migration inducing hyaluronidase 1)
- NFAT5 (nuclear factor of activated T cells 5)
- IARS1 (isoleucyl-tRNA synthetase 1)
- MARCHF6 (membrane associated ring-CH-type finger 6)
- SSBP2 (single stranded DNA binding protein 2)
- GLCCI1 (glucocorticoid induced 1)
- TM9SF3 (transmembrane 9 superfamily member 3)
- NRP1 (neuropilin 1)
- ZFAND3 (zinc finger AN1-type containing 3)
- PARP14 (poly(ADP-ribose) polymerase family member 14)
- SH3BP5 (SH3 domain binding protein 5)
- RPL38 (ribosomal protein L38)
- HNRNPK (heterogeneous nuclear ribonucleoprotein K)
- RTN4 (reticulon 4)
- RPLP1 (ribosomal protein lateral stalk subunit P1)
- TMEM123 (transmembrane protein 123)
- DENND4C (DENN domain containing 4C)
- RPL26 (ribosomal protein L26)
- MAP1B (microtubule associated protein 1B)
- FOXO3 (forkhead box O3)
- RUNX1T1 (RUNX1 partner transcriptional co-repressor 1)
- IFIH1 (interferon induced with helicase C domain 1)
- NEK7 (NIMA related kinase 7)
- ARF1 (ARF GTPase 1)
- EIF4A1 (eukaryotic translation initiation factor 4A1)
- GATAD2B (GATA zinc finger domain containing 2B)
- ACBD3 (acyl-CoA binding domain containing 3)
- MAB21L2 (mab-21 like 2)
- TRIO (trio Rho guanine nucleotide exchange factor)
- PTPRK (protein tyrosine phosphatase receptor type K)
- SOD2 (superoxide dismutase 2)
- DSCAM (DS cell adhesion molecule)
- GULP1 (GULP PTB domain containing engulfment adaptor 1)
- WDR43 (WD repeat domain 43)
- SCD (stearoyl-CoA desaturase)
- ZC3H11A (zinc finger CCCH-type containing 11A)
- AFF4 (ALF transcription elongation factor 4)
- LPIN1 (lipin 1)
- PCNX1 (pecanex 1)
- KDM5B (lysine demethylase 5B)
- LOC112694756 (uncharaterized LOC112694756)
- ANGPT1 (angiopoietin 1)
- CCDC47 (coiled-coil domain containing 47)
- ADGRL2 (adhesion G protein-coupled receptor L2)

Gene set: γ-Oryzanol_CHP-212
γ-Oryzanol perturbation in CHP-212 cell line (Tahoe Therapeutics)
